Organism: Homo sapiens
Source: Harmonizome dataset Carcinogenome Chemical Perturbation Carcinogenicity Signatures
Set type: small molecule perturbation
Association: gene-small molecule perturbation associations by differential expression of gene following small molecule perturbation
Measurement: gene expression by L1000 assay

Increased expression (26):
GNAI1 KDM5D IGHMBP2 E2F2 DCUN1D4 EIF1AY ARID5B CXCR4 USP9Y DDX3Y PRM2 MTA2 COLGALT1 AGR2 UTRN BAG4 ODF1 PLEKHJ1 CWF19L1 TRIM38 FER UTY TADA2A CUL2 RAB11FIP2
SCML2

Decreased expression (29):
MRPS2, CRK, POLR2I, GADD45B, NPDC1, OXA1L, TXNDC9, TBCB, VWA1, IMP4, TCTA, PUDP, TUBB6, SEMA4C, KRT14, UBA1, HIF1A, ZIC1, RBM42, KDM5C, IRF9, C1QBP, LIN37, CAPNS1, POLR1D,
ANXA2, TUBA4A, TPPP3, PAEP

Set: CRCGN017_MCF10A.TP53.M_24H:B11
n-ethyl-n-nitrosourea 35.87 um perturbation at 24 h in MCF10A.TP53.M (Carcinogenome)
